Leucovorin-1500 mg/kg in CMC-Rat-Bone marrow-5d
Rattus norvegicus, Enrichr library DrugMatrix

Set type: genes differentially expressed in rat or human cells and tissues after a compound
Resource: https://ntp.niehs.nih.gov/drugmatrix/

Up-regulated or higher (287):
Abcb10, Abi1, Abtb1, Actr10, Alas2, Amfr, Ankrd13c, Anp32e, Apeh, Arf4, Armc8, Atad1, Atp2b1, Atp5f1a, Atp5f1c, Atp5mf, Atp6v1a, Babam2, Bach1, Bcap31, Bnip3l, Brox, Bst1, Btf3, C17h6orf62-ps1,
C18h18orf54, C1qa, Ca2, Calm2, Canx, Cblb, Ccl6, Ccna2, Ccz1, Cd36, Cd48, Cd74, Cdc50a, Cdh1, Cdkn2c, Cept1, Cggbp1, Chchd3, Cks2, Clec4a3, Clns1a, Clta, Cltc, Cnot8, Col4a1,
Copa, Copb2, Cox7b, Cr1l, Creb3l1, Cs, Ctse, Cul3, Cxcl12, Cycs, Ddx6, Dek, Diaph1, Dnajc9, Dstn, Dusp7, Dut, Eif2s2, Eif3a, Eif5, Emb, Ewsr1, Fam117a, Fam193b, Fancd2,
Fbxl5, Fech, Fgl2, Fhl1, Fkbp5, Fnbp4, Galnt2, Gclc, Gda, Gdi2, Glul, Gnai3, H2az2, Hacd2, Haus4, Hck, Hdac1, Hdgfl2, Hectd1, Hemgn, HIAT1, Hipk1, Hmbs, Hmgb1, Hnrnpa1,
Hnrnpf, Hnrnpm, Hp, Hp1bp3, Hprt1, Hspa13, Hspa5, Hypk, Ibsp, Id2, Igfbp5, Il16, Ints13, Irak1, Irf7, Itpa, Ivns1abp, Jchain, Pnp, Krcc1, Laptm5, Lgals1, Lgals3, Lgals3bp, Lig4,
LOC120101643, LOC120102456, LOC366772, Ly86, Lyz2, Marchf6, Mdh2, Memo1, Minpp1, Mki67, Mkrn1, Morc3, Mrfap1, Mrps35, Msh2, Mtmr2, Mutyh, Myh9, Nap1l1, Ndel1, Nek9, Net1, Cbfb, Nnt, Notch2,
Npm1, Nptn, Npy, Npy1r, Oas1k, Ogt, Oxsr1, Pabir1, Pacc1, Pcbp1, Pcna, Pdia3, Pfdn1, Pgk1, Pias1, Pip4k2a, Plac8, Plbd1, Pon2, Popdc2, Ppa1, Ppm1a, Ppp1cb, Prdx2, Prg2,
Prpsap2, Psenen, Psma1, Psma5, Psma6, Ptpn11, Pts, Qki, Rab27a, Rab6a, Rack1, Ran, Rb1, Rbm3, Rbm39, Resf1, RGD1561181, RGD1564906, Rheb, Rmi1, Rmnd5a, Rnaset2, Rnf7, Rnpc3, Rpia,
Rpl10, Rpl10a, Rpl29, Rpl32, Rpp30, Rps17, Rps20, Rps3a, Rps5, Rps6, Rps7-ps20, Rps8, Rpsa, Rrm1, Rsad2, RT1-Da, S100a9, Sarnp, Sdcbp, Sdf4, Secisbp2l, Selenof, Selenop, Sertad2, Sf3b3,
Slc25a3, Slc30a9, Slc39a8, Slc40a1, Snw1, Snx2, Snx3, Snx5, Son, Sparc, Srgn, Srsf11, Srsf5, Ssx2ip, St3gal5, Stmn1, Stt3b, Sub1, Sypl1, Syvn1, Tacc3, Tacr1, Taf4, Tagln2, Tap1,
Tfrc, Thada, Tln1, Tmem14c, Tmem256, Tmem43, Tmem50a, Top1, Topbp1, Tpm4, Trak2, Trappc2, Tspan3, Ttyh3, Tubb4b, Txn1, Txnip, Uba2, Ube2b, Ugp2, Uhrf2, Uqcrc2, Uqcrh, Urod, Uso1,
Usp14, Usp7, Vdac3, Vim, Vmp1, Wdr1, Xpo7, Ybx3, Zc3h15-ps3, Zfand6, Zfp638, Zfp644

Down-regulated or lower (313):
Abcb6 Acly Acta2 Adam15 Adora3 Adprs Akr1a1 Akt2 Alad Aldh16a1 Anapc11 Anapc15 Angel2 Anxa1 Ap2m1 Arap1 Arf5 Arhgap39 Arhgap45 Arhgdib Arid2 Arl4a Arl5c Arpc1a Arrdc1
Atg101 Atp5mc2 Atp5mc3 Atp5po Atp6v0b B3GNT1 Baat Babam1 Bacc1 Bag6 Banf1 Bap1 Baz1b Bcas2 Bola1 Brd2 Btg2 C1h19orf12 Calm3 Camk2g Capn15 Casp2 Ccdc12 Cd37 Cd53
Cdc25b Cdca8 Cdipt Cdk11bl1 Cdr2 Cenpt Cfl1 Chd3 Chd4 Chmp2b Cisd1 Ckap5 Clk3 Clk4 Cln6 Cmss1 Cmtm7 Cnn2 Cops4 Cops9 Copz1 Cotl1 Cox14 Cox17 Cox7a2l
Creg1 Cyb561a3 Dapk1 Dazap1 Dctpp1 Ddx27 Ddx54 Dennd4b Dennd5a Dhrs1 Dkc1 Dmac1 Dnajc15 Dusp2 Dynll1 Eef2 Eif3h Eif4a1 Eif4ebp1 Emc6 Erp29 Fam111a Fermt3 Flna Fth1
Furin Fxr2 Galnt1 Gar1 Gata1 Ghdc Git2 Gldc Glrx3 Gmfg Gnb1 Gpsm3 Gpx3 Grk2 Grn Gsta2 Gstp1 Gusb Hal Hbs1l Hexa Hip1r Hmga2 Hmgb2 Hrg
Hspa8 Ilk Incenp Ing4 Inhbe Isca1 Itm2c Kansl2 Katnbl1 Kcna2 Kcnn4 Kdelr1 Kgd4 Khk Kif15 Lamp1 Lamtor4 Lcn2 Lcp1 Ldha Lig1 Limd2 Lmo4 LOC682398 LOC685548
Lrg1 Lrpap1 Lsm8 Lsp1 Luc7l2 Lyl1 Lypla2 Macroh2a1 Mag Map2k5 Map4k2 Mavs Mbd3 Med25 Mesd Mgat3 Mgst1 Mif Mmp9 Mpp1 Mpst Mrpl17 Mrpl18 Mrpl28 Mrps25
Mrps5 Msrb1 Mta2 Mvd Nap1l4 Ncaph2 Ncln Ndufa3 Ndufa5 Ndufb7 Ndufb8 Nedd8 Nfe2l2 Nkg7 Nlgn2 Nme1 Npc2 Nptxr Nsa2 Nudt16l1 Numa1 Orm1 Papss1 Pcsk7 Pecr
Pex39 Pgls Phospho1 Pik3cd Pitpna Pklr Pld2 Pmvk Pole4 Polr1h Polr2g Pom121 Ppp1ca Ppp1r18 Ppp1r9b Ppp3ca Ppp3r1 Prf1 Prkag1 Prmt2ip Prph Prps1 Psmb10 Psmb3 Psmb9
Psmc2 Psmc4 Psmd2 Psme2 Psme4 Ptp4a3 Puf60 Pycard Pycr2 Rab5if Rai14 Rassf5 Rbm22 Rela Rexo2 Rfc1 Rgr Rhoc Rnps1 Rpl12 Rpl13a Rpl21 Rpl39 Rpl6 Rps10
Rps11 Rps15 Rps19 Rrp7a Rsl1d1 S100a4 Sae1 Samm50 Sdf2l1 Sdhb Septin1 Septin5 Serpini2 Sert1 Setd1a Sf3b2 Sft2d1 Shmt2 Slc16a1 Slc6a18 Slc7a7 Slc7a9 Slpi Smad5 Smco4
Smpd1 Spcs3 Srm Stk10 Stk38 Stmp1 Sumo3 Tardbp Tbca Tbxa2r Timm13 Tmed10 Tmed9 Tmem134 Tmem223 Tmpo Tpt1 Trim28 Trpc4ap Tuba1b Tubb5 Tyrobp Ube2r2 Ubl3 Ubl4a
Ubqln4 Ucp2 Use1 Usp3 Vdac2 Vps4a Vps51 Wbp2 Wdr83os Ybx1 Ypel3 Zfp219 Zfx
